Gene set: USP49
Organism: Homo sapiens
Source: Harmonizome dataset CM4AI KOLF21J CRISPRi Gene Perturbation Atlas
Set type: gene perturbation
Association: gene-gene perturbation associations by differential expression of gene A following perturbation of gene B
Measurement: gene expression by RNA-seq
ubiquitin specific peptidase 49.  (NCBI Entrez Gene Database, 25862)

Increased expression (283):
CD22, CHRND, FXYD3, CTSO, CTRC, MAP3K19, MAP1LC3C, UMOD, TNFRSF19, WDR93, PPP1R3A, PMP22, ASB14, EPO, GPR149, PDCD1, ETV2, C17orf114, EBF2, CTF1, MRLN, TBPL2, SAXO5, SVOP, ELFN1,
GGTA1, EPPIN, PCDHGB3, BTLA, TMPRSS11A, AZGP1, EGFL6, CABP4, FCGR1A, NAPSA, ELF4, COL20A1, GPR52, SLC5A9, SLC6A4, SLC39A4, CCL5, GJB1, LCN12, GLRA3, DOK7, MEIKIN, WNT8B, GNRHR, TREML1,
SLC39A12, VCX, TMC8, SP6, TDRD6, MUC5B, KCNJ5, PAX5, CD300A, SSMEM1, GABRA4, SSTR5, SLC23A3, ALPK2, FHL5, PCDH8, WDR59, NMUR1, CSNK2A2IP, UGT1A10, WDR64, CYLC1, TBX10, CLEC6A, OSTN,
NDP, COASY, IL16, MOV10L1, GDF7, FMO3, FMO1, LY6S, H3C13, CPHXL, TMEM225B, CCDC190, JAML, SELE, OTOF, VN1R2, STMN4, C16orf90, TAS1R1, SAMD11, OPN5, CCDC17, IFIT2, PTPRQ, ACTL10,
LIPF, RLBP1, PLCXD3, TAS2R30, WEE2, MYT1L, GJA4, OR51B5, ANXA13, C6, TACR2, MS4A13, PIWIL1, INSRR, TMEM183A, CFAP45, SH3TC1, TACSTD2, PTP4A1, AMHR2, TMPRSS11D, SLC22A9, SLC7A4, NOX1, SCML4,
IL21R, FAM177B, FRAT1, PSKH2, ALDH3B1, AGXT2, RASGRP3, PRR23A, CCL16, NOX3, ADORA3, ABCA13, MAPK11, CALML5, FIGLA, ZMYND10, LRRC36, MBOAT4, EDN3, NXNL1, ARHGAP40, BTNL8, ISLR, TEX12, SLC25A31,
SLC25A34, ROS1, FAIM2, ADCY4, LMX1A, ACSS1, NPY2R, SMPD1, SYT5, STRC, ORM2, INSM1, CHRNA1, SLC36A3, TBX1, SLCO2B1, IL9R, ITGB2, CRYBA4, ART3, DMRT1, TSPYL6, DLX2, GOLGA8T, OR51I2,
SGCA, ADRA1B, TRPM5, SNAI2, TWIST1, PSTPIP1, CNDP1, ASCL1, FRMPD2, CDC14C, ANGPTL5, KCNK15, RAB7B, ALDH8A1, CETP, GCM2, CIB3, PMCH, NWD2, LAMP3, CCDC83, CYP3A5, SLC25A12, GLRB, PIH1D2,
COMMD3, SMTNL2, TUSC1, ANKFN1, CLSTN3, UTP25, GAS2L3, HMGN5, AGFG2, DRC8, SAYSD1, RDX, MRM3, ZNF302, TSC22D4, XPNPEP3, SWAP70, TNNC2, APOL2, ZNF816, SEC24B, RBFOX2, TPBG, SLC4A7, TRPM3,
FLOT2, USP32, ZNF853, SLC25A16, ATP8B4, ANXA1, ADTRP, SLC30A10, PSMA4, MFSD11, ZNF561, SERINC1, TIPARP, HP1BP3, ZNF624, OAT, CLNS1A, MUC1, VENTX, DHFR2, TERB1, EPHX4, SLC23A1, GPRASP1, VPS33B,
COQ10A, SHISAL1, SDK2, CEP20, VAMP5, PPP3R1, ARMCX4, ARMH3, DENND11, FAM120B, SAXO2, RPS8, TMEM139, B4GALT5, PDHB, PI4KA, TTLL7, FAM81A, MYH10, DHRS12, EDEM2, PPFIA2, TMEM54, CCDC71, PKN1,
ERC2, ZBTB45, MLLT10, SNTB1, CCDC47, ASB8, VPS4B, RBFOX1

Decreased expression (148):
LEAP2 TSPAN3 MYLK4 EXT2 NCMAP LOC122539214 RARA B9D2 ZNF487 AASDHPPT CNR1 SNRPF FAM174A TFEB LOX ANXA9 P2RY8 TMEM86B CYP3A43 TTC36 DNAH6 NPAP1 GIP C16orf86 CAPS
HCST ADAM33 STK31 NMUR2 LEP CYGB HEATR9 KIF19 CPB2 OXER1 FBXL22 ANKRD42-DT PNMA8B TMEM190 KLF5 S100Z GPR12 EPOP DNAI7 NAT2 TAMALIN PABPC1L2B ARHGAP15 C17orf107 ZPBP
KISS1 ACE A4GALT DNAI1 SYT4 C1QTNF6 RNF32 GAREM2 CFAP90 RNPS1 RDM1 RNF126 CEP162 FHIP2B PLEKHH3 GET4 SMIM36 NOXO1 BMP8B SOWAHD DCTN5 GATAD2B XPO7 GNB2 NAIF1
FRA10AC1 SMNDC1 SLC1A2 USP49 GTF2H3 SMC1B SPG11 MRPL27 ASB6 EMID1 TMEM98 SLC2A13 GEMIN5 BEND7 PDCD4 ADAMTS3 RIT1 CLMN CYB5B HS6ST1 DNMT1 FLT3 MSRA MAP3K13 RUFY1
ATXN7L3B CDS2 PPP1R9B CDH9 ZNF207 CD164L2 PIGU ZCRB1 SNX5 ZNF470 ELP5 TLCD4 ZNF256 SCAMP4 TTC14 DNAH7 RAB11FIP2 PTPN1 TSLIG3B STK32B THAP1 TRIM17 ENKUR ZDHHC7 LY6E
ARHGEF17 BRK1 CCZ1B SAP30L TOMM40L BEST1 ANKS1A RSF1 KCNE5 AKAP12 TTL PSMD9 GINS1 FEM1B TOP3B THBS2 TLN1 HIVEP3 GOLGA8A NUP153 ATP2A2 RASD1 CTIF
